BD-68-ZT55_1uM
Homo sapiens, Harmonizome dataset NIBR DRUG-seq U2OS MoA Box Gene Expression Profiles

Dose=1uM, Triclosan (Novartis, 5564)

Link: https://pubchem.ncbi.nlm.nih.gov/compound/5564
Set type: drug perturbation
Association: gene-drug perturbation associations by differential expression of gene following drug perturbation
Measurement: gene expression by RNA-seq

Increased expression (1):
- RPL3L (ribosomal protein L3 like)

Decreased expression (1):
ADA
